Organism: Homo sapiens
Source: Enrichr library LINCS L1000 Chem Pert
Set type: genes differentially expressed after treatment with a drug or compound
Resource: https://clue.io/

Up-regulated or higher (151):
INKA2, CALU, AQP1, PRCP, PNP, APMAP, P4HTM, GDF10, C11orf71, COL6A3, WASHC3, ICAM2, KIFBP, ITCH, DNAAF2, CSNK2A1, VWA7, TIMM17B, SERPINA6, ARG2, FBXO24, POLE2, DDB1, MPIG6B, ARHGAP32,
CDC14B, APOB, ATP4B, SMARCC1, ENGASE, HERC6, ADRA2C, EED, MYL9, CFH, TMCC1, SFI1, TNFAIP8, BCL7C, SFN, CRKL, RAB11FIP2, MATR3, CPB2, ASIC2, ARL6IP4, RNH1, CDK4, NFE2L2, NALF2,
DTNA, LMO4, NUSAP1, TAF1A, GSTM1, LAGE3, GTPBP3, RAD50, DBI, ELF5, ASXL2, EYA1, NPAS2, PNKP, ADRA1A, KIF5C, CAPG, GYS1, CAV2, PPP2R5B, HNF4G, PTK2B, CCDC6, LONP2, TMEM230,
FBXL14, CAV1, KLF9, FBXW10B, FAM174C, RBMS1, APOO, DYSF, CXCL2, ARID4B, CACNA1D, BEX4, TNPO2, DDX28, ADAM11, AMPD3, DDX4, DMTF1, MSX1, DKK3, ANGPTL2, HTATSF1, ERBB3, ARHGAP28, ATP5F1D,
ISOC1, BAG4, F8, CD93, KERA, CCL25, HAVCR1, STUB1, FBRS, CBX3, ADCYAP1, NR1H2, SLC30A3, DUSP3, CA5BP1, HEMK1, LOC220594, CYP20A1, CEP104, GPR22, ITGB5, CGGBP1, IL16, VAT1, SMC1A,
DPM2, CHTOP, HCRT, C1orf116, CCND2, GMCL1, FGA, A4GALT, SZRD1, CDKN2A, DCN, BAP1, CCDC59, TMEM97, ATP2A3, PSIP1, ODR4, CASP6, BTN2A2, TIMP2, H2BC4, CTRL, UBQLN2, HLA-DRA, ERAP1,
OXSR1

Down-regulated or lower (153):
ABCA2, ACKR1, ACSBG1, ACSL5, ADH5, AKAP1, AKAP10, AKAP9, ALDH18A1, ANGEL2, ANK2, AP3D1, APOC4, APRT, ARFGAP1, ARHGAP15, ARHGAP33, ASAP3, ASCL1, ASGR2, ASRGL1, ATP2A3, ATP7A, ATP8B2, ATRAID,
BBC3, BNC2, BRCA2, BRD4, C14orf93, C19orf53, CACYBP, CANT1, CAPN9, CCDC144A, CCL18, CD3E, CD40, CD52, CDC14B, CDH6, CDKL3, CEACAM5, CEACAM6, CENPC, CHRNG, CLDN18, CLEC7A, COCH, CORO1A,
CR2, CREB1, CRYGA, CRYGB, CRYGC, CRYZ, CSNK2A1, CSPG4, CSTF1, CYLD, CYP2W1, DBP, DCC, DDR1, DIAPH1, DIDO1, DIO3, DLEC1, DLGAP4, DMAC2, DNAJC22, DPYSL4, DSG2, DST, DUSP22,
DUX1, DYNC2LI1, EEF1D, EFCAB14, EIF3M, EIF5A, ELAVL4, EML3, EMP1, EPRS1, EPS15L1, EVA1B, FASTKD2, FBP2, FIS1, FLJ11292, FRMPD4, GART, GJA4, GJB5, GLOD4, GNG5, GPATCH8, GRID2, GRN,
H2BC8, HBB, HBQ1, HBS1L, HDLBP, HESX1, HFE, HLA-DPA1, HLA-DQB2, HLA-DRB6, HMOX2, HNRNPD, HSD17B12, IFRD2, IL17RB, IL17RC, IL22RA1, IPPK, JMJD7, KATNA1, KCND3, KDSR, KIT, LINC00574, MISP,
MVB12B, NAV2, NR4A3, NUP133, OXSM, PAK4, PECR, PLA2G2E, PLEKHH3, PLS1, PMM2, POLD4, POLG2, PRDM14, RADX, RECK, RRP8, SPINK2, SPP1, SRC, STX4, STXBP2, TERF1, TFPI, TMEM258,
TRIM2, VIPAS39, ZNF821

Gene set: CPC018 ASC 24H-bufalin-10.0
